# BRD-A06929388_-666_VCAP_6.0_h_10.0_um

Organism: Homo sapiens
Source: Harmonizome dataset LINCS L1000 CMAP Signatures of Differentially Expressed Genes for Small Molecules
Set type: small molecule perturbation
Association: gene-small molecule associations by differential expression of gene following small molecule perturbation
Measurement: gene expression by L1000 assay

Increased expression (21):
- STC1 (stanniocalcin 1)
- 1060P11.3
- CX3CR1 (C-X3-C motif chemokine receptor 1)
- GPR37 (G protein-coupled receptor 37)
- PEG10 (paternally expressed 10)
- HSD17B6 (hydroxysteroid 17-beta dehydrogenase 6)
- XIST (X inactive specific transcript)
- HMOX1 (heme oxygenase 1)
- PEG3 (paternally expressed 3)
- VCAM1 (vascular cell adhesion molecule 1)
- RAP2A (RAP2A, member of RAS oncogene family)
- AMIGO2 (adhesion molecule with Ig like domain 2)
- CDC50B (cell division cycle 50 P4-ATPase accessory subunit B)
- CDH11 (cadherin 11)
- CLIC4 (CLIC family member 4)
- RAD23B (RAD23 nucleotide excision repair protein B)
- APBB2 (amyloid beta precursor protein binding family B member 2)
- CD24 (CD24 molecule)
- ETS1 (ETS proto-oncogene 1, transcription factor)
- ROBO1 (roundabout guidance receptor 1)
- RBP1 (retinol binding protein 1)

Decreased expression (12):
ACTN1 ATP1A1 CD320 CYP1B1 ETV5 GPRC5A HOXB7 KDM5D RETREG1 SPOCK1 TGFBI WFDC2
